CPC006 VCAP 6H-16-hydroxytriptolide-0.08
Homo sapiens, Enrichr library LINCS L1000 Chem Pert

Set type: genes differentially expressed after treatment with a drug or compound
Resource: https://clue.io/

Up-regulated or higher (57):
- ABCC3 (ATP binding cassette subfamily C member 3)
- ADCK2 (aarF domain containing kinase 2)
- ADIPOR2 (adiponectin receptor 2)
- ADSL (adenylosuccinate lyase)
- ALG12 (ALG12 alpha-1,6-mannosyltransferase)
- APOA1 (apolipoprotein A1)
- APOC4 (apolipoprotein C4)
- ASGR2 (asialoglycoprotein receptor 2)
- BMAL1 (basic helix-loop-helix ARNT like 1)
- BRCA2 (BRCA2 DNA repair associated)
- CCND2 (cyclin D2)
- CDC14B (cell division cycle 14B)
- CDKL3 (cyclin dependent kinase like 3)
- CNOT7 (CCR4-NOT transcription complex subunit 7)
- DMAC2 (distal membrane arm assembly component 2)
- ECPAS (Ecm29 proteasome adaptor and scaffold)
- EHD3 (EH domain containing 3)
- EPB41L1 (erythrocyte membrane protein band 4.1 like 1)
- FAM50A (family with sequence similarity 50 member A)
- FAM53B (family with sequence similarity 53 member B)
- FEN1 (flap structure-specific endonuclease 1)
- GAPDH (glyceraldehyde-3-phosphate dehydrogenase)
- GHR (growth hormone receptor)
- GPALPP1 (GPALPP motifs containing 1)
- GRK6 (G protein-coupled receptor kinase 6)
- HFE (homeostatic iron regulator)
- IER3IP1 (immediate early response 3 interacting protein 1)
- IL12A (interleukin 12A)
- INPP5D (inositol polyphosphate-5-phosphatase D)
- ITPR2 (inositol 1,4,5-trisphosphate receptor type 2)
- JMJD7 (jumonji domain containing 7)
- KCNQ2 (potassium voltage-gated channel subfamily Q member 2)
- KIAA0319L (KIAA0319 like)
- KLHL35 (kelch like family member 35)
- MRPL24 (mitochondrial ribosomal protein L24)
- NEU2 (neuraminidase 2)
- NFIB (nuclear factor I B)
- NPAS1 (neuronal PAS domain protein 1)
- NPHP4 (nephrocystin 4)
- NR2E3 (nuclear receptor subfamily 2 group E member 3)
- PROM1 (prominin 1)
- PTMA (prothymosin alpha)
- RAB3GAP2 (RAB3 GTPase activating non-catalytic protein subunit 2)
- RASA1 (RAS p21 protein activator 1)
- RRP1B (ribosomal RNA processing 1B)
- SULT1E1 (sulfotransferase family 1E member 1)
- TANK (TRAF family member associated NFKB activator)
- TCP11L1 (t-complex 11 like 1)
- TEAD3 (TEA domain transcription factor 3)
- TGM3 (transglutaminase 3)
- THAP12 (THAP domain containing 12)
- TMEM156 (transmembrane protein 156)
- TOX4 (TOX high mobility group box family member 4)
- TRPM3 (transient receptor potential cation channel subfamily M member 3)
- ZSCAN32 (zinc finger and SCAN domain containing 32)
- ZWILCH (zwilch kinetochore protein)
- ZWINT (ZW10 interacting kinetochore protein)

Down-regulated or lower (71):
- A1CF (APOBEC1 complementation factor)
- ADAMTS2 (ADAM metallopeptidase with thrombospondin type 1 motif 2)
- ADAMTS7 (ADAM metallopeptidase with thrombospondin type 1 motif 7)
- AGK (acylglycerol kinase)
- AKT1 (AKT serine/threonine kinase 1)
- ANGPTL2 (angiopoietin like 2)
- ANKRD10 (ankyrin repeat domain 10)
- ANKRD36BP2 (ankyrin repeat domain 36B pseudogene 2)
- ARFRP1 (ARF related protein 1)
- ARHGEF17 (Rho guanine nucleotide exchange factor 17)
- ARID3B (AT-rich interaction domain 3B)
- ARID5B (AT-rich interaction domain 5B)
- ASAH1 (N-acylsphingosine amidohydrolase 1)
- ASMTL-AS1 (ASMTL antisense RNA 1)
- ATP8B4 (ATPase phospholipid transporting 8B4 (putative))
- B4GALT4 (beta-1,4-galactosyltransferase 4)
- BAD (BCL2 associated agonist of cell death)
- CACNA1I (calcium voltage-gated channel subunit alpha1 I)
- CALU (calumenin)
- CASP3 (caspase 3)
- CCHCR1 (coiled-coil alpha-helical rod protein 1)
- CCN2 (cellular communication network factor 2)
- CDC42EP1 (CDC42 effector protein 1)
- CDKN2D (cyclin dependent kinase inhibitor 2D)
- CENPC (centromere protein C)
- CROCC (ciliary rootlet coiled-coil, rootletin)
- CTF1 (cardiotrophin 1)
- CTRL (chymotrypsin like)
- CYLD (CYLD lysine 63 deubiquitinase)
- DDB2 (damage specific DNA binding protein 2)
- DHX34 (DExH-box helicase 34)
- DNAH6 (dynein axonemal heavy chain 6)
- DNAI2 (dynein axonemal intermediate chain 2)
- DOK5 (docking protein 5)
- EED (embryonic ectoderm development)
- EGFR (epidermal growth factor receptor)
- EML3 (EMAP like 3)
- ESR1 (estrogen receptor 1)
- EXTL3 (exostosin like glycosyltransferase 3)
- FANCI (FA complementation group I)
- FCER1G (Fc epsilon receptor Ig)
- FKBP4 (FKBP prolyl isomerase 4)
- FN1 (fibronectin 1)
- FOXG1 (forkhead box G1)
- FUCA1 (alpha-L-fucosidase 1)
- GK2 (glycerol kinase 2)
- GLP2R (glucagon like peptide 2 receptor)
- GOLGA2 (golgin A2)
- GPR31 (G protein-coupled receptor 31)
- HCG4 (HLA complex group 4)
- HDAC6 (histone deacetylase 6)
- HFE (homeostatic iron regulator)
- HROB (homologous recombination factor with OB-fold)
- ITGA2B (integrin subunit alpha 2b)
- JPT2 (Jupiter microtubule associated homolog 2)
- KIF14 (kinesin family member 14)
- KLHL21 (kelch like family member 21)
- LPGAT1 (lysophosphatidylglycerol acyltransferase 1)
- MNAT1 (MNAT1 component of CDK activating kinase)
- MYL9 (myosin light chain 9)
- OXA1L (OXA1L mitochondrial inner membrane insertase)
- PLCB3 (phospholipase C beta 3)
- REEP5 (receptor accessory protein 5)
- RPN1 (ribophorin I)
- SESN1 (sestrin 1)
- SMNDC1 (survival motor neuron domain containing 1)
- SPAG7 (sperm associated antigen 7)
- STAT5B (signal transducer and activator of transcription 5B)
- TMCO1 (transmembrane and coiled-coil domains 1)
- URI1 (URI1 prefoldin like chaperone)
- ZNF586 (zinc finger protein 586)
